CPC002 HCC515 6H-mg-132-10.0
Homo sapiens, Enrichr library LINCS L1000 Chem Pert

Set type: genes differentially expressed after treatment with a drug or compound
Resource: https://clue.io/

Up-regulated or higher (54):
PLCB3, HFE, ARL6IP1, FNBP1, PTK2B, CIB2, BUB1, ADCY2, CRKL, RFX1, ERLIN1, FAM234B, CD86, HNF4G, PRAME, KAT7, IGHM, BGN, EML3, DNASE1L1, UBE3B, KHDRBS3, C5, ANKRD10, CCDC92,
ZNF586, CALU, APOC4, VIPAS39, MELK, NREP, CEP104, PLA2G15, SLC66A2, DDX28, AP2S1, PPP1R17, PRY, ALDOB, PHGDH, DICER1, KIAA0753, HSPH1, IFNA2, CTRB2, BSPRY, AP3D1, CD40, BHMT, ERBIN,
ASGR2, HSP90B1, BRCA2, ADRA1A

Down-regulated or lower (86):
- ACAA2 (acetyl-CoA acyltransferase 2)
- ADAM17 (ADAM metallopeptidase domain 17)
- ADCY9 (adenylate cyclase 9)
- AKT3 (AKT serine/threonine kinase 3)
- ALDH7A1 (aldehyde dehydrogenase 7 family member A1)
- ALG12 (ALG12 alpha-1,6-mannosyltransferase)
- ALOX5AP (arachidonate 5-lipoxygenase activating protein)
- ALX3 (ALX homeobox 3)
- ANKRD49 (ankyrin repeat domain 49)
- AP3S2 (adaptor related protein complex 3 subunit sigma 2)
- APOBEC1 (apolipoprotein B mRNA editing enzyme catalytic subunit 1)
- ARHGEF18 (Rho/Rac guanine nucleotide exchange factor 18)
- ASAP2 (ArfGAP with SH3 domain, ankyrin repeat and PH domain 2)
- ATF2 (activating transcription factor 2)
- ATP9A (ATPase phospholipid transporting 9A)
- CALHM2 (calcium homeostasis modulator family member 2)
- CALM1 (calmodulin 1)
- CAPN1 (calpain 1)
- CASP10 (caspase 10)
- CCL5 (C-C motif chemokine ligand 5)
- CD3E (CD3 epsilon subunit of T-cell receptor complex)
- CD63 (CD63 molecule)
- CDK10 (cyclin dependent kinase 10)
- CEP170 (centrosomal protein 170)
- CHAC1 (ChaC glutathione specific gamma-glutamylcyclotransferase 1)
- CHD8 (chromodomain helicase DNA binding protein 8)
- CHIC2 (cysteine rich hydrophobic domain 2)
- COPB2 (coat protein complex I subunit beta 2)
- COPS7B (COP9 signalosome subunit 7B)
- COPS8 (COP9 signalosome subunit 8)
- COPZ1 (coat protein complex I subunit zeta 1)
- CROCCP3 (CROCC pseudogene 3)
- CYLD (CYLD lysine 63 deubiquitinase)
- DAXX (death domain associated protein)
- DCAF11 (DDB1 and CUL4 associated factor 11)
- DENR (density regulated re-initiation and release factor)
- DMPK (DM1 protein kinase)
- DNM1L (dynamin 1L)
- DPT (dermatopontin)
- DRD1 (dopamine receptor D1)
- DTX2 (deltex E3 ubiquitin ligase 2)
- EHMT1 (euchromatic histone lysine methyltransferase 1)
- EIF1 (eukaryotic translation initiation factor 1)
- EYA2 (EYA transcriptional coactivator and phosphatase 2)
- FAT2 (FAT atypical cadherin 2)
- FDFT1 (farnesyl-diphosphate farnesyltransferase 1)
- FSD1 (fibronectin type III and SPRY domain containing 1)
- FXYD6 (FXYD domain containing ion transport regulator 6)
- GCLC (glutamate-cysteine ligase catalytic subunit)
- GJB3 (gap junction protein beta 3)
- GJD2 (gap junction protein delta 2)
- GRB10 (growth factor receptor bound protein 10)
- GRK6 (G protein-coupled receptor kinase 6)
- GSTZ1 (glutathione S-transferase zeta 1)
- H2BC8 (H2B clustered histone 8)
- HUNK (hormonally up-regulated Neu-associated kinase)
- IKBKB (inhibitor of nuclear factor kappa B kinase subunit beta)
- ILK (integrin linked kinase)
- ITGB4 (integrin subunit beta 4)
- JMJD7 (jumonji domain containing 7)
- KEAP1 (kelch like ECH associated protein 1)
- KIF3B (kinesin family member 3B)
- KRT8P12 (keratin 8 pseudogene 12)
- LHCGR (luteinizing hormone/choriogonadotropin receptor)
- LSR (lipolysis stimulated lipoprotein receptor)
- MIR9-1HG (MIR9-1 host gene)
- MLEC (malectin)
- NPRL3 (NPR3 like, GATOR1 complex subunit)
- NR3C1 (nuclear receptor subfamily 3 group C member 1)
- NRXN3 (neurexin 3)
- NTRK3 (neurotrophic receptor tyrosine kinase 3)
- PATJ (PATJ crumbs cell polarity complex component)
- PEX11A (peroxisomal biogenesis factor 11 alpha)
- PPP1CA (protein phosphatase 1 catalytic subunit alpha)
- PRAF2 (PRA1 domain family member 2)
- PRKACA (protein kinase cAMP-activated catalytic subunit alpha)
- PRMT8 (protein arginine methyltransferase 8)
- PSPH (phosphoserine phosphatase)
- RAC2 (Rac family small GTPase 2)
- SHC1 (SHC adaptor protein 1)
- SNHG32 (small nucleolar RNA host gene 32)
- STK10 (serine/threonine kinase 10)
- TBC1D1 (TBC1 domain family member 1)
- TUBB6 (tubulin beta 6 class V)
- XBP1 (X-box binding protein 1)
- ZNF646 (zinc finger protein 646)
